CPC006 SW948 6H-nsc 23766-160.0
Homo sapiens, Enrichr library LINCS L1000 Chem Pert

Set type: genes differentially expressed after treatment with a drug or compound
Resource: https://clue.io/

Up-regulated or higher (62):
CEP68, PRPF4, SYNRG, AASS, CSK, BAG3, APBA1, PATJ, HUS1, KDM5B, NEU2, FAM234B, BBS4, ACAA2, ANGPT2, NUP133, UBR7, FERMT2, COCH, ASAP2, P2RY2, MIA2, ENSA, CHD5, LAMB4,
PDLIM4, ANKRD12, LGI1, PLIN3, PPIC, ARHGAP28, ANAPC5, CEP97, TM4SF1, COL4A3, HTR5A, TM9SF2, DPYSL4, HOXA10, EPS15, P2RY14, SEC63, HIP1R, KIF22, PAX8, AHCYL2, NPAS2, AP1M2, SNHG20, INSL3,
IDUA, GTPBP8, MELK, IDH3A, ACTB, ALG12, DUSP6, LDB3, MAPKBP1, CLU, RBCK1, ATP6V0E1

Down-regulated or lower (59):
CHI3L1 CCR9 AP3S2 SIKE1 BMP2K ADM GNL3LP1 SPINK2 IKBKE ATP2C1 DDX17 ERBB3 FUBP1 MAGEB2 AKR1C1 APBB2 AP1S1 PRDM16 H2BC5 GDI2 ATG13 APOE AP1S2 CLCN7 C6orf62
ERG CAV1 PLXNA1 GTF2H4 SMYD3 GUCY1B1 SLC22A1 CA9 IPO7 SRC DHRS2 SOD2 BLK TLE1 RFX1 HDGFL3 FEZ2 SLC38A7 SOX11 CYSLTR2 DOK4 KIR3DL1 RPL18 OGFOD3 SLC3A2
C5 SLC38A6 GUCY1B2 CALM1 ATP2B2 RFPL2 PKLR HAUS7 POLR2J
